Organism: Homo sapiens
Source: Enrichr library LINCS L1000 Chem Pert
Set type: genes differentially expressed after treatment with a drug or compound
Resource: https://clue.io/

Up-regulated or higher (26):
- DNAH3 (dynein axonemal heavy chain 3)
- STX1A (syntaxin 1A)
- ATF2 (activating transcription factor 2)
- ATN1 (atrophin 1)
- BATF (basic leucine zipper ATF-like transcription factor)
- ATF1 (activating transcription factor 1)
- GADD45B (growth arrest and DNA damage inducible beta)
- FMO2 (flavin containing dimethylaniline monoxygenase 2)
- IDH2 (isocitrate dehydrogenase (NADP(+)) 2)
- ARID1A (AT-rich interaction domain 1A)
- BAZ2A (bromodomain adjacent to zinc finger domain 2A)
- GHRHR (growth hormone releasing hormone receptor)
- NOS3 (nitric oxide synthase 3)
- AURKA (aurora kinase A)
- CA4 (carbonic anhydrase 4)
- ADAR (adenosine deaminase RNA specific)
- APEH (acylaminoacyl-peptide hydrolase)
- TMCO1 (transmembrane and coiled-coil domains 1)
- SPICE1 (spindle and centriole associated protein 1)
- CHL1 (cell adhesion molecule L1 like)
- CHRDL1 (chordin like 1)
- LMF2 (lipase maturation factor 2)
- CEP85 (centrosomal protein 85)
- SMARCA4 (SWI/SNF related BAF chromatin remodeling complex subunit ATPase 4)
- DSG2 (desmoglein 2)
- NEU2 (neuraminidase 2)

Down-regulated or lower (10):
BRCA2, APOC4, DPY19L2P2, IKBKE, ADCY2, DPYD, EED, CUL9, PRB1, ZBTB35

Gene set: CPC019 PC3 24H-BRD-K73945663-10.0
